Organism: Homo sapiens
Source: Harmonizome dataset Tahoe Therapeutics Tahoe 100M Perturbation Atlas
Set type: drug perturbation
Association: gene-drug perturbation associations by differential expression of gene following drug perturbation
Measurement: gene expression by RNA-seq

Increased expression (100):
HSP90AB1 TPM3 YBX3 HSP90AA1 ATP1B3 HIVEP2 RPS12 TPI1 RPS3 DNAJA1 PABPC1 ZSWIM6 DNAJC5 RPS6 RPL37A HERC4 ZCCHC7 SYNE2 BRD2 NPM1 HSPA8 EEF1A1 INTS6 RRM2 RPS8
KPNA4 MCL1 YBX1 HSPA9 FMNL2 MDGA2 RPS27 RPS10 CSGALNACT1 EEF1G RPS2 HOMER1 JMJD1C RPL37 TOP2A SFPQ PRKCE SUPT16H SIK3 PITPNC1 VMP1 EIF4G3 SET CCT3 PA2G4
IFI6 GOLGB1 KTN1 EIF5B NHS AEBP2 RPS17 TPM2 PDLIM5 C6orf62 YAP1 VCP CALM2 RCOR1 PDE4D RPL27 RPS19 RPL3 HNRNPM SERBP1 RPL11 GRAMD1B SNAP25 CEP128 IPO7
LRPPRC PNN MKI67 BCLAF1 PCBP2 NOLC1 ZBTB1 DSPP CREM AFF3 FOS EIF4G2 ANO6 B2M RPL26 PPP6R3 PSMA7 FUS HNRNPA2B1 RPS29 ITPR2 BNIP3 PMEPA1 RPL7A SDK1

Decreased expression (100):
HSPA5, TXNRD1, TFPI2, HSP90B1, KDM3A, THSD4, ZBTB20, STAT1, TRIO, RAD51B, ERO1A, ACTG1, NCOA7, MYL12B, TMSB10, PGK1, PTMA, SBF2, CAVIN1, ZFR, POLR2A, KPNB1, SLC25A36, XPO1, TMEM165,
ITGB1, BCAS3, MYL12A, RUSC2, MAP3K2, LMAN1, WASF2, RTN4, CCND2, SCD, GNB1, VIM, RPL35A, SRP72, KDM4B, LUC7L2, ZNF292, CAPZA1, ICAM1, ZMYND8, RAB1A, NFE2L2, ARPC2, NF1, S100A6,
GFPT1, AHNAK, IGF2BP3, BBX, COPB2, BRWD3, ANKRD12, CANX, IGF1R, WSB1, H1-0, RPS24, TAS2R14, ARFGEF2, BSG, KLF6, IGF2, TRPC4AP, CTTNBP2NL, SLC25A37, LOC112694756, MAP4, NCAPD2, UBE2V1, BLTP2,
TLK1, SEMA4B, NCOR1, FBXO11, SLC2A3, BIRC6, BASP1, HNRNPD, EPN2, EGFR, HDLBP, RBPJ, PTPRF, RNF169, PPP2R5E, PIP5K1A, ZNF217, SINHCAF, KMT2C, ACTN1, KHDRBS1, KCMF1, PTPRN2, OSMR, WDR45B

Gene list: Irinotecan_NCI-H23
Irinotecan perturbation in NCI-H23 cell line (Tahoe Therapeutics)
